CPC005 VCAP 6H-bntx maleate-10.0
Homo sapiens, Enrichr library LINCS L1000 Chem Pert

Set type: genes differentially expressed after treatment with a drug or compound
Resource: https://clue.io/

Up-regulated or higher (96):
HOMER2 HEG1 KCNK1 ARRB2 NREP ADH5 CACNA1I FAM120A ZNF512B MELK BSPRY ZNF586 CBL H3C11 POLG2 CA14 ARID5B GLP2R HOPX ANXA4 RITA1 B9D2 ARID1A TBP PTK2B
COPZ2 ATG4B LILRB3 BBX LOXL1 KAT6A PHGDH ABCA5 RFC2 CEP72 FAM53C EML3 COL11A2 APOE CACNG5 HNF4G CALML4 CALU BLK CCDC59 SMARCA4 CNGB3 ATXN7L1 BRIX1 NOTCH1
DMAC2 CEACAM7 IGHM ZNF91 HSP90B1 KLHL21 CTBP1 CNTNAP2 PRCP ANKRD10 NTRK2 REG1CP BABAM2 ARL4D CYLD GTF2E2 CD69 AURKA ATF7IP CNTN1 ST8SIA3 ATP5MJ EGFR CDC45 PTPRF
ESR1 FNBP1 TMEM97 FGA IL13RA1 GULP1 COL5A3 DDX4 C1orf54 UBE3B GARRE1 DICER1 HSPH1 ADAMTS7 AGRN HLA-DOA DPYSL3 C11orf71 AGGF1 CACYBP NALF2

Down-regulated or lower (70):
- ACAA2 (acetyl-CoA acyltransferase 2)
- ADAM17 (ADAM metallopeptidase domain 17)
- ADCY2 (adenylate cyclase 2)
- AFM (afamin)
- AGER (advanced glycosylation end-product specific receptor)
- ANO10 (anoctamin 10)
- ARHGAP19 (Rho GTPase activating protein 19)
- ARID4B (AT-rich interaction domain 4B)
- ASB4 (ankyrin repeat and SOCS box containing 4)
- ATP2B1 (ATPase plasma membrane Ca2+ transporting 1)
- ATP6V0E1 (ATPase H+ transporting V0 subunit e1)
- B4GALT7 (beta-1,4-galactosyltransferase 7)
- BHMT2 (betaine--homocysteine S-methyltransferase 2)
- C6orf62 (chromosome 6 open reading frame 62)
- CD63 (CD63 molecule)
- CHN2 (chimerin 2)
- CLINT1 (clathrin interactor 1)
- COPB2 (coat protein complex I subunit beta 2)
- COPZ1 (coat protein complex I subunit zeta 1)
- CSF2RA (colony stimulating factor 2 receptor subunit alpha)
- DGCR6L (DiGeorge syndrome critical region gene 6 like)
- EID1 (EP300 interacting inhibitor of differentiation 1)
- EPS8 (EGFR pathway substrate 8, signaling adaptor)
- FAM149B1 (family with sequence similarity 149 member B1)
- FZD9 (frizzled class receptor 9)
- GFRA3 (GDNF family receptor alpha 3)
- HOOK2 (hook microtubule tethering protein 2)
- HSPG2 (heparan sulfate proteoglycan 2)
- ICAM2 (intercellular adhesion molecule 2)
- IGFALS (insulin like growth factor binding protein acid labile subunit)
- IL16 (interleukin 16)
- IMPDH1 (inosine monophosphate dehydrogenase 1)
- IQSEC3 (IQ motif and Sec7 domain ArfGEF 3)
- ITCH (itchy E3 ubiquitin protein ligase)
- KRT31 (keratin 31)
- L1CAM (L1 cell adhesion molecule)
- LHX2 (LIM homeobox 2)
- LPGAT1 (lysophosphatidylglycerol acyltransferase 1)
- MAGOHB (mago homolog B, exon junction complex subunit)
- MAPRE3 (microtubule associated protein RP/EB family member 3)
- MARS1 (methionyl-tRNA synthetase 1)
- MVB12B (multivesicular body subunit 12B)
- NPAT (nuclear protein, coactivator of histone transcription)
- NPBWR2 (neuropeptides B and W receptor 2)
- OR2W1 (olfactory receptor family 2 subfamily W member 1)
- PCLAF (PCNA clamp associated factor)
- POLR1HASP (POLR1H antisense, pseudogene)
- PPP1R14B (protein phosphatase 1 regulatory inhibitor subunit 14B)
- PUS7L (pseudouridine synthase 7 like)
- QKI (QKI, KH domain containing RNA binding)
- RADX (RPA1 related single stranded DNA binding protein, X-linked)
- RBCK1 (RANBP2-type and C3HC4-type zinc finger containing 1)
- SMNDC1 (survival motor neuron domain containing 1)
- SNHG20 (small nucleolar RNA host gene 20)
- TALDO1 (transaldolase 1)
- TANC2 (tetratricopeptide repeat, ankyrin repeat and coiled-coil containing 2)
- TLE6 (TLE family member 6, subcortical maternal complex member)
- TNFAIP8 (TNF alpha induced protein 8)
- ZNF839 (zinc finger protein 839)
- ZNF84 (zinc finger protein 84)
- ZNF93 (zinc finger protein 93)
- ZNHIT1 (zinc finger HIT-type containing 1)
- ZNRF4 (zinc and ring finger 4)
- ZP2 (zona pellucida glycoprotein 2)
- ZPBP (zona pellucida binding protein)
- ZRSR2 (zinc finger CCCH-type, RNA binding motif and serine/arginine rich 2)
- ZSCAN12 (zinc finger and SCAN domain containing 12)
- ZSCAN16 (zinc finger and SCAN domain containing 16)
- ZYX (zyxin)
- ZZEF1 (zinc finger ZZ-type and EF-hand domain containing 1)
